# Adenine_SW 1088

Organism: Homo sapiens
Source: Harmonizome dataset Tahoe Therapeutics Tahoe 100M Perturbation Atlas
Set type: drug perturbation
Association: gene-drug perturbation associations by differential expression of gene following drug perturbation
Measurement: gene expression by RNA-seq

Adenine perturbation in SW 1088 cell line (Tahoe Therapeutics)

Increased expression (100):
COL6A3 MYH9 FN1 AGAP1 COL5A1 AHNAK TRIO PRELID2 ERRFI1 CDH13 CALR ELL2 MAP1B HMGA2 LUC7L2 POTEF ABLIM3 KCNMA1 PLOD2 MACF1 FNDC3B ASPH DCBLD2 MSN SPTBN1
SMAD3 CD44 AKAP9 FAF1 IGFBP3 LOXL2 EEF2 ZMIZ1 SLC4A7 KIF16B HIVEP3 AOPEP MICAL2 TEAD1 HDLBP VEGFA AKAP12 ARB2A AUTS2 EXT1 RALGAPA2 KLF7 GSE1 EXOC4 YEATS2
TNS3 SSBP2 BTBD9 SMYD3 TSC22D1 CRIM1 TNIP1 PTPN1 ANKRD36 HIP1 NUDCD3 JAZF1 LRRFIP1 PALM2AKAP2 YAP1 FTH1 RAI14 HLA-A COA1 PCM1 SSH2 NBAS DYNC1H1 AVL9 MYO10
NSMCE2 MAP4K4 PTK2 PTPN14 PLEC HUWE1 SLC2A1 SYNJ2 CDK14 MAML2 GLG1 PIBF1 ZNF407 CDK6 TRIM24 ANO6 HAPSTR1 SMURF2 SBF2 HNRNPC CFDP1 P4HB TPM3 MAP4 USP33

Decreased expression (100):
MT2A, TMSB10, GAPDH, VIM, HLA-B, TPT1, SERPINE2, COL1A1, ZC3HAV1, TMEM158, FTL, PTMA, IGFBP7, NDRG1, RPL35A, PGK1, SPARC, RPS6, LGALS1, IL6, MT1X, ADM, RPS8, TM4SF1, LMNA,
CALU, CXCL8, RPL23, STC1, RPS25, RPL37A, RPL11, RPLP1, RPS13, RPS24, RPL34, SLC25A37, S100A6, RRBP1, RPS19, S100A10, PTGS2, CYP1B1, EIF1, RABGEF1, SEC61G, RPL26, TIMP3, COL1A2, CD55,
SQSTM1, KMT2E, RPL19, NAP1L1, TMEM165, RPS14, DSTN, CADM1, SEPTIN7, RPS12, PTGES2, RSAD2, TGFBI, SLC39A14, RPS11, CHCHD2, MARCKS, ASTN2, TUBB4B, MORF4L2, S100A9, TOMM7, RPL31, B2M, PFN1,
TPM1, RPS27A, MCL1, RPS17, MMP14, RPL15, CALD1, SPDYA, SGIP1, RPS29, GBE1, TIMP1, HNRNPD, CAP1, SERPINE1, RPLP2, EIF2S3, RPS15, RIGI, AKT3, SH3BGRL3, COPB2, RSL1D1, EGR1, FRMD4A
